# nalidixic acid-2297

Organism: Homo sapiens
Source: Harmonizome dataset CMAP Signatures of Differentially Expressed Genes for Small Molecules
Set type: small molecule perturbation
Association: gene-small molecule associations by differential expression of gene following small molecule perturbation
Measurement: gene expression by microarray

Increased expression (100):
ABCB6 ADGRF5 AHSP AKAP6 APOBEC3C AQP7 BAZ2A BCL2 BORCS6 BTG2 C22orf46P CA9 CCZ1 CD48 CD80 CD82 CLIP2 CTNNA2 CYP2B6 DGAT1 DGCR8 DKK3 DNAJA4 DYRK1A EGR4
ELAVL3 ERCC2 ESR1 FADS2 FBXL7 FCGR2C FGFR4 FUT3 GCNT4 GLS HIC2 HNMT HPR IDS IL21 IMPG2 INKA2 KLK13 KRT31 KRT8 KRTAP5-9 LBP LILRA6 LINC03124 LOXL2
LOXL3 LYVE1 MAGOH2P MAN1C1 MED25 MLXIP MOGAT2 MST1 MST1L MT4 NEFM NPHS2 NTRK2 PAK4 PCDH1 PDE4C PI3 PIK3R5 PLA2G2A PMFBP1 POMT2 PPFIBP2 PRB1 PRKCA PROC
PSAT1 PSD3 PYHIN1 RABEP2 RALGPS2 RGS2 RNF126P1 RPS3A RRP12 SCNN1A SDC2 SHFL SLC13A2 SPP1 SYT5 TBL1Y TCHH TFCP2L1 TKTL1 TMEM8B TPMT VIPR1 WNT1 ZC3H7B ZNF518A

Decreased expression (99):
- ABHD17B (abhydrolase domain containing 17B, depalmitoylase)
- ACADS (acyl-CoA dehydrogenase short chain)
- ADCY7 (adenylate cyclase 7)
- ADM (adrenomedullin)
- AFAP1 (actin filament associated protein 1)
- ARHGDIB (Rho GDP dissociation inhibitor beta)
- ATP13A2 (ATPase cation transporting 13A2)
- B3GALT4 (beta-1,3-galactosyltransferase 4)
- BBS7 (Bardet-Biedl syndrome 7)
- BFSP1 (beaded filament structural protein 1)
- BTF3P12 (basic transcription factor 3 pseudogene 12)
- CA5BP1 (carbonic anhydrase 5B pseudogene 1)
- CCDC85C (coiled-coil domain containing 85C)
- CD83 (CD83 molecule)
- CGA (glycoprotein hormones, alpha polypeptide)
- CHAC1 (ChaC glutathione specific gamma-glutamylcyclotransferase 1)
- CLCN6 (Cl-/H+ antiporter 6)
- CTSV (cathepsin V)
- CYP2J2 (cytochrome P450 family 2 subfamily J member 2)
- DCAF13 (DDB1 and CUL4 associated factor 13)
- DCLRE1A (DNA cross-link repair 1A)
- DZANK1 (double zinc ribbon and ankyrin repeat domains 1)
- EDEM2 (ER degradation enhancing alpha-mannosidase like protein 2)
- ELOVL4 (ELOVL fatty acid elongase 4)
- ENTPD7 (ectonucleoside triphosphate diphosphohydrolase 7)
- EPHX2 (epoxide hydrolase 2)
- ERMAP (erythroblast membrane associated protein (Scianna blood group))
- EVPL (envoplakin)
- FAAH (fatty acid amide hydrolase)
- FKBP14 (FKBP prolyl isomerase 14)
- FOXI1 (forkhead box I1)
- GFI1 (growth factor independent 1 transcriptional repressor)
- GPRIN2 (G protein regulated inducer of neurite outgrowth 2)
- HDAC4 (histone deacetylase 4)
- HGSNAT (heparan-alpha-glucosaminide N-acetyltransferase)
- HP1BP3 (heterochromatin protein 1 binding protein 3)
- HSD17B11 (hydroxysteroid 17-beta dehydrogenase 11)
- IFT140 (intraflagellar transport 140)
- IFT22 (intraflagellar transport 22)
- IL22 (interleukin 22)
- ITGA3 (integrin subunit alpha 3)
- JMJD4 (jumonji domain containing 4)
- KBTBD4 (kelch repeat and BTB domain containing 4)
- KCNN2 (potassium calcium-activated channel subfamily N member 2)
- KCNS1 (potassium voltage-gated channel modifier subfamily S member 1)
- KEL (Kell metallo-endopeptidase (Kell blood group))
- LOC390998
- LRCH3 (leucine rich repeats and calponin homology domain containing 3)
- MAGEB2 (MAGE family member B2)
- MICAL1 (microtubule associated monooxygenase, calponin and LIM domain containing 1)
- MON1B (MON1 vesicular trafficking associated B)
- NFKBIL1 (NFKB inhibitor like 1)
- NLRX1 (NLR family member X1)
- NPFFR1 (neuropeptide FF receptor 1)
- ODF2 (outer dense fiber of sperm tails 2)
- OLFML3 (olfactomedin like 3)
- OSGEPL1 (O-sialoglycoprotein endopeptidase like 1)
- PALM (paralemmin)
- PARP12 (poly(ADP-ribose) polymerase family member 12)
- PCDHB13 (protocadherin beta 13)
- PCOTH (prostate and testis expressed opposite C1QTNF9B and MIPEP)
- PHEX (phosphate regulating endopeptidase X-linked)
- PLEKHM2 (pleckstrin homology and RUN domain containing M2)
- PRF1 (perforin 1)
- PRRG4 (proline rich and Gla domain 4)
- PTK6 (protein tyrosine kinase 6)
- RAB3A (RAB3A, member RAS oncogene family)
- RAB3D (RAB3D, member RAS oncogene family)
- RASA2 (RAS p21 protein activator 2)
- RPL10L (ribosomal protein L10 like)
- RPL23AP32 (ribosomal protein L23a pseudogene 32)
- SCGB2A2 (secretoglobin family 2A member 2)
- SDC3 (syndecan 3)
- SLC16A10 (solute carrier family 16 member 10)
- SLC17A5 (solute carrier family 17 member 5)
- SLC46A3 (solute carrier family 46 member 3)
- SLC67A1-AS (SLC67A1 antisense RNA)
- SLC9A8 (solute carrier family 9 member A8)
- SNAPC2 (small nuclear RNA activating complex polypeptide 2)
- SP1 (Sp1 transcription factor)
- SREK1IP1 (SREK1 interacting protein 1)
- STARD5 (StAR related lipid transfer domain containing 5)
- SYCP2 (synaptonemal complex protein 2)
- TBKBP1 (TBK1 binding protein 1)
- TBL1XR1 (TBL1X/Y related 1)
- TMEM242 (transmembrane protein 242)
- TNFSF9 (TNF superfamily member 9)
- TRAPPC14 (trafficking protein particle complex subunit 14)
- TRAPPC2 (trafficking protein particle complex subunit 2)
- TRIM68 (tripartite motif containing 68)
- TSPYL2 (TSPY like 2)
- USP27X (ubiquitin specific peptidase 27 X-linked)
- XK (X-linked Kx blood group antigen, Kell and VPS13A binding protein)
- ZBTB48 (zinc finger and BTB domain containing 48)
- ZFP69B (ZFP69 zinc finger protein B)
- ZMAT5 (zinc finger matrin-type 5)
- ZNF254 (zinc finger protein 254)
- ZNF574 (zinc finger protein 574)
- ZNF668 (zinc finger protein 668)
